Organism: Homo sapiens
Source: Harmonizome dataset LINCS L1000 CMAP Signatures of Differentially Expressed Genes for Small Molecules
Set type: small molecule perturbation
Association: gene-small molecule associations by differential expression of gene following small molecule perturbation
Measurement: gene expression by L1000 assay

Increased expression (40):
1060P11.3, ABHD4, ASNS, ATF4, ATM, CD1E, CIRBP, CLNS1A, CNDP2, DIPK1A, DKK3, EIF2S3, EIF4EBP1, F3, G0S2, GREM1, HEY1, IMPDH2, IRS2, METRN, MMP3, MYBPC1, NIBAN1, PHGDH, PHLDA1,
PLEKHB1, PLK2, PSAT1, PSPH, PYCR1, SHMT2, SLC7A1, SLC7A11, SNAI2, SOX9, STC2, TCFL5, TFF3, THBS4, TNC

Decreased expression (53):
AEBP1, ALDH1A1, ATP1B3, BACE2, C1QB, C7, CCL2, CCL5, CD14, CD163, CD24, CD47, CDKN2C, CEACAM1, CKB, CLIC3, CLTC, CLU, COCH, CYCS, CYP3A5, DDX3Y, DMTF1, EFEMP1, EIF1AY,
ERBB2, FAM162A, HK1, HPGD, IFI27, IGSF3, ITGB5, KRT1, LXN, MATN2, MGP, MTUS1, NSDHL, NSG1, PCP4, PLBD1, PON3, RAI2, RPS4Y1, S100A7, S100A9, SCEL, SLPI, SPINK5, SPTSSA,
STMN1, UGT2B17, ZNF185

Gene set: BRD-K53281329_SYK-inhibitor_HCC515_24_h_3.33_um
